# SLC44A2

Organism: Homo sapiens
Source: CM4AI KOLF21J CRISPRi Gene Perturbation Atlas, Harmonizome

Up-regulated genes (239):
AADACL3 ABTB3 ACAP1 ACKR1 ADAT3 ADRA1A AIRE AJM1 AKNAD1 AKR7A3 ALOX5 ANK2 ARHGAP11B ASPA ASTL AURKC AWAT1 BAAT BFSP2 BSX C1orf141 CAMK2B CCDC175 CCNT1 CD160
CEACAM20 CEACAM8 CER1 CFAP276 CFAP96 CHIC1 CHRM1 CHRNA10 CHRNB3 CIAO1 CIDEA CIITA CIMAP1A CLDN34 CMPK2 CNTNAP3 COL11A2 COL20A1 COL22A1 COMTD1 CPE CPSF4L CRYBB2 CUBN CWF19L1
CYP3A4 CYP4A22 CYS1 DBH DCLK2 DECR2 DLX4 DNAAF1 DNAH5 DNAJC9 DSG3 E4F1 EDAR EFCC1 EIF3D EPX EXOC3L4 EZHIP F13B F2RL3 FABP9 FAM131C FAM161B FAM180B FAM187B
FAM3D FAM9B FBXO39 FCRL5 FCRLB FGF16 FGF20 FGF6 FHIT FLRT2 FOXN4 GABRA3 GABRR1 GATA4 GCSAML GDF15 GGT5 GMFG GMNC GOLGA8O GOLGA8T GPR62 GPR83 GREB1L GREM1
GRID2 GRIK2 HMGB4 HSDL1 HSDL2 HSPB6 HTR1B IFIT2 IL2RB IL33 IL5 INHA KCNC2 KCNMB1 KLHL1 KRT23 KRT86 KRTAP2-3 LAMB4 LBX2 LGALS8 LMLN LOC124906892 LPAR5 LRRC15
LRRC2 LRRC24 LRRC32 LRRC63 LY6L LYPD5 MAGEC3 MAPK1 MITD1 MIXL1 MSANTD1 MSGN1 MYH7B MYOZ2 MYT1 N4BP2L2 NEU4 NEUROD2 NLRP14 NOTO NPIPB8 NPM2 NTRK1 NXPE2 OAS3
OC90 OOSP1 OR2AT4 OR2T8 OTC OXGR1 P2RY10 PAX2 PCDH19 PCDH8 PCDHGA4 PCDHGB5 PGM5 PHF12 PITX1 PLA2G4E POLM PROP1 PRPH PRRT1B PRSS2 PRSS3 PSG8 PTGS2 RASA1
RGS22 RTL5 RTN4RL1 RUNX1 SALL4 SAXO5 SCGB3A1 SELP SERPINB2 SIM1 SIX2 SIX3 SLC25A14 SLC28A2 SLC30A1 SLC36A2 SLC4A1 SLC5A1 SLC5A7 SLCO4A1 SMIM32 SMYD1 SOAT2 SPI1 SPINK7
SPMAP1 SPOCK3 SSH1 SSTR1 ST6GALNAC5 STING1 SUGP2 TAS1R1 TCAF2 TCTN3 TFEB THEMIS TLDC2 TMEM151A TMEM200A TMEM204 TMPPE TMPRSS11F TMPRSS15 TNC TNFRSF13C TPTE TRPV5 TTC24 UBE2H
UBE2U VPS36 VSIR VSTM1 ZACN ZC3H11B ZCCHC7 ZKSCAN5 ZMYM2 ZNF280C ZNF362 ZNF695 ZNF705A ZNF713
